# MBD2 (DataSet_03_159)

Organism: Homo sapiens
Source: KnockTF
Method: differential expression after knockdown or knockout of a transcription factor or cofactor; direction is not given

Most changed genes, in the source's order (500):
SERPINF1, CDH13, LGR5, NT5E, H19, MGP, MUC13, KRT81, SCARNA9, BGN, SERPINE2, RBP4, C5orf46, MIRLET7F1, CD248, GDPD3, SPARC, SUCNR1, AMTN, ANTXR2, PYGM, MIR29A, ANXA3, GMPR, MIR301A,
CYP24A1, SERPINI1, LUM, EDIL3, MIR186, CDC14C, MBD2, TNFAIP6, BIRC3, ITGA2, PLAU, CACNA1H, TACR1, B3GNT5, S100A3, MYLK3, ADGRL4, FN1, H1-0, PTGS1, TAS2R4, JAKMIP2, PIGF, TMEM229B, MFAP4,
MYOCD, IGF1, ATP6V0A4, HTR1D, EDN1, SCARNA9L, FAM81B, ICAM1, ZDHHC2, FOLR1, MMP2, ERBB4, RNF157, C4BPA, ELOVL2, PSMB11, F2RL2, FGFR2, C20orf203, PGCKA1, SMYD1, SLC26A3, MUC16, OR2K2, CDH2,
OVGP1, SNORA5A, FAM174A, AKR1C2, SNORD58A, DES, C3, SNORA58, SLC38A3, H2BC14, RASSF4, CAPRIN2, MIR16-2, PLLP, SNORD20, WIPF3, XPNPEP2, ITGA3, GREM2, GPR20, CCNA1, NUPR1, SNORD116-18, SRPX, ANGPTL2,
SNORD42A, NME7, PHLDA1, LOC728819, PFKFB1, ITGA6, MST1R, KCNJ3, SCN9A, SNORD115-32, FBXO2, HP, FST, PTK7, PRDM1, PRKCZ, DLX3, DNAH5, TNFSF10, SNORD116-1, ZNF536, TTC41P, TYW1B, KCNQ2, PLA2G4F,
DUSP4, QPRT, KCNT2, NOTUM, SPINK6, SUMO1P3, OR5AK2, HAPLN1, AOC2, FLNC, AOAH, CD36, GALNT3, BARX1, CFHR4, NCCRP1, SLC20A1, CP, FBXO25, RND2, ARFGEF3, CORIN, IGFBP2, TNC, POM121L12,
HLA-DQA2, ALCAM, SNORD45C, GATM, GPRC5B, CTNNA3, OR1F2P, LTBP1, TAS2R5, CD274, TAS2R3, ATF5, REPS2, LGI3, OTUD1, CUZD1, MBOAT1, ZNF204P, SNORD45B, CIB2, EMP1, IGF2BP2-AS1, KRTAP10-11, RSPO3, ABCC3,
BTN3A1, MKRN9P, KCNH1, MIR31, BEST2, CLDN7, IGF2BP2, SLC7A2, DCAF8L2, ADAM21, KIAA0040, KIR3DL3, CER1, DKK1, DPY19L2P4, PLAUR, ITGB5, SEPTIN3, SNORA69, CCDC68, CHRNA6, SLC27A2, CHEK2, SLC29A4, CDC26,
ACTG2, SCARNA4, HSD17B7P2, HBB, SLC25A21, COL14A1, ZNF737, CD1C, RUMY2, KIAA1217, HMCN1, RPL4, PELO, ZNF440, C4BPB, SPACA4, RRAGD, GDAP1, AKR1C1, SLC6A12, GLRA1, GPNMB, C4B, SNORA8, CD109,
BMP6, SLC7A8, SH2D7, LCE1B, ANO2, GCKR, ARL9, GFRA2, IMMP2L, TNFRSF9, LANCL3, FKBP14, CAB39L, FKBP7, CES3, KLRC1, PRR25, PDK4, JAG1, SNORA38B, LRP2BP, AADACL3, GDF15, ZC3H12B, PRSS8,
TXNDC16, APOC1, LCA5, PCDHB4, WDSUB1, CELA1, SQLE, LGSN, NMBR, VAMP8, HSD17B6, SLC26A2, ROCK1P1, OTUD6A, OBP2A, LILRA3, GPRC5A, CDH3, AP3M1, ATP8B1, ZNF528, OR2T10, ATP2B2, MIR24-2, MAGEA9B,
NUCB2, INSIG1, ST6GALNAC2, SNCG, CETN3, HMMR, SLCO1C1, FIBCD1, TMEM50B, P2RX6, LUZP2, UACA, FAM3C, KCNIP4, TMEM132E-DT, NALCN, SNORD116-5, DHRS7, ZNF114, TDG, SPINK1, DOK6, SNORD82, MIR9-1, LIX1,
PDE5A, RAD21L1, THSD4, TFPI, HLA-DQA1, INPP4B, MOXD1, RASSF5, LOX, AMIGO2, IRAK3, ASB9, HPD, PRG4, URGCP, SHOX2, TPCN1, DUSP9, SNORA41, PDE2A, ANKDD1A, LPAR1, SLC39A10, SPC25, ARHGAP26,
DEPDC1, FRG1, DCAF4L1, SNORD54, ANGPTL4, SNORA60, PLXDC2, ELMOD2, EPHA2, MCEE, C1GALT1C1, ITGB4, TEX101, CGRRF1, OR2J3, BDKRB1, CCDC116, ADGRG6, CORO2B, ZNF710, EPS8, DNHD1, ANKRD2, SMC1B, RGS5,
SCARNA15, MSRB3, ZNF814, CMTM3, NTN4, SNORA4, ZNF626, KCNIP3, SEPTIN4, HPF1, PLAC1, SACK1A, MFSD6L, RASGRF2, LMO7, HMGCLL1, CLGN, DDX28, NHSL2, KHDRBS2, TRIM23, P2RY2, TMPRSS15, BCL2L15, CCN3,
ZNF624, TMEM60, FGF18, EFEMP2, SLC35A1, MIR27B, RBMXL3, WIF1, FRAS1, SNORA1, NWD1, PTTG2, ADGRL3, SNORD4B, ADGRB3, NRCAM, RFX3, PLEKHA4, PEG10, SIRPG, MC3R, TNFRSF18, KRT17, SLC25A18, MICAL2,
SPANXB1, OGDHL, ZNF154, SYTL3, TMT1A, OLFM2, RASA2, GPCPD1, ADGRF1, CDH6, SNORD45A, C1QL4, SNORD61, FBN1, TFAP2D, PAPPA, TRO, RIMKLA, GPAT3, LIPG, ULBP2, LRRN1, PSMA8, CHRNB1, TCP11L2,
TMEM87B, C10orf90, SGMS2, ADIG, AP4S1, MIR24-1, OXR1, ESPN, SNORD1A, MDK, THNSL2, STAMBPL1, LCE2B, PBX3, TDRD10, CHP2, INSL3, MIR181A2, SNX16, LRRTM4, ACTN2, TCF4, LCE1C, IL32, DPT,
OSCP1, PORCN, CCR10, GPR132, TINAGL1, DOK5, MIR15B, GRIA1, OR5M9, CASZ1, FBXL22, TMPRSS11E, PLEKHG7, THEMIS, ISLR, BEND6, RNF43, SCG5, SNORD102, SLC6A5, OR1J4, SLC25A41, CILP, SLITRK6, CCDC18,
RBM46, G2E3, LIPA, MCUB, BTNL8, RORC, NKAIN3, CYP4A11, CBARP, LINGO2, SLC10A4, SLC30A3, LTK, KRT32, MRGPRX3, H1-6, ASRGL1, C20orf141, OR2G3, SPRY2, RAC2, LYPLAL1, IGFBP7, HHIPL2, SNORA22
